Gene list: BRD-K47175449
Species: Homo sapiens
Database: Harmonizome dataset LINCS L1000 CMAP Chemical Perturbation Consensus Signatures
Set type: small molecule perturbation
Association: gene-small molecule associations by differential expression of gene following small molecule perturbation
Measurement: gene expression by L1000 assay

Increased expression (238):
GRAP2 GALNT2 PLCG1 ITPKB DNM1 MYO1D IQSEC1 ITGB3 HERC1 PLXNA3 ZNF672 SOX2 TUBB1 GAS7 ZDHHC18 IL22 PRAF2 CHST3 PPT2 PLXND1 TAPBP USP11 ASXL1 SOX13 ATF7IP2
ST7 MPRIP SIK3 CKAP5 CHERP RBM10 PRKD2 CX3CL1 CCL22 KMT2A TBC1D2B WAS CD3E TNMD IRF1 IL21R ADGRE5 ATG9A DYNC1H1 EXOC3 KIF1B SLC25A1 KCNQ3 LETMD1 SDHAP1
EGFR EZH1 CDK19 HBQ1 SRPRA GPI TMEM140 BICRA NOD1 CDC25B MTCH1 RHBDF1 DCSTAMP PLAGL2 CENPF ARAF XPO6 AATF SRGAP3 PQBP1 ICOSLG CLOCK TMEM222 FAXDC2 SASH1
TPPP3 MATN1 CD6 TMPRSS11D LRRC32 ANGPTL2 SIDT2 LRP1 SSRP1 CD247 STXBP1 ACO2 SLC38A7 BTN3A1 TEX261 KAZN TAL1 LSR FBRS DDAH2 TM7SF2 ESYT1 HARS1 GPX3 NHLH1
IGF2R FBLN2 PCSK7 FBXO7 RANBP10 KLRK1 CROCC USP9X TUBB2A FOXN1 DUSP14 APPBP2 PALM PF4 PAQR6 EIF5B MFAP2 EHMT2 HECTD4 UCP2 PGD APOL2 BATF3 KCTD7 WHRN
TTC3 TP53BP1 CUX1 NPHP4 BMP1 USP20 CHD7 DNAI2 ATP13A1 CLDN4 TTLL3 ASAP3 TBC1D10B ITIH5 CHRNB2 TAP2 ZNF592 SIK2 SERPINB6 KLK11 PTGIR SIRT2 COL11A2 PHKG2 TMBIM6
SELENBP1 PABPC3 NECTIN2 VCP HK1 AGPAT4 SLC6A20 APLNR LAMP1 DNAH9 SNHG32 VASH1 RRP8 TEX28 DCTN2 PLEKHM2 SAFB CDIPT SYNRG DHX30 HSPB8 REN FNBP4 KIF13B OSBPL9
LRBA RHAG TPX2 CSGALNACT1 CARM1 BAG6 RAP1GAP OR2S2 MAPK13 TEKT2 TRAPPC14 GIMAP5 CUTA ELN SEMA3G COL18A1 BIN1 AFG3L2 MAP4K4 SHOX MAP3K4 MAPK3 IFITM1 EPRS1 CEP250
ITPKC ARID3A ERBB3 IDH3G LEF1 HIP1 CD248 TGM2 DENND3 DENND1C GALNT12 ITK POR ITPK1 HOMER2 TUBB3 ANAPC5 MAN1C1 DDX24 PCDHA3 PASK ZFHX3 MAD1L1 FLOT2 COL5A2
SYNE2 XPC BTN3A2 SLC12A7 CTNS LDLRAP1 MAN2A1 COL2A1 MARCHF6 KCNG2 THOC2 TECR MGLL

Decreased expression (251):
EXT1 CLDN8 MGST2 GLOD4 CKS1B SNRPN DCK FUT1 C5 SNAI2 PPP1R3A EXOSC8 SERPINI2 MPHOSPH6 APCS BCAP29 LIAS LRIG2 ATP8B4 TMEM47 CCZ1B ZNF280D MRPL35 TTPA DLGAP2
SCAI SNX16 HESX1 CYB5R4 PGGT1B GPALPP1 SMAD5 TEX11 GUSBP3 PARP11 SV2B HBS1L PTH2R MAK16 CETN3 RAD52 TSPAN2 CSRNP3 LIPF ADH1B PUM2 FAM76A SIKE1 VEZT PLEKHA2
PAGE4 SMAD4 ANAPC10 MAGOHB CCL27 C17orf75 SRP9 ATRAID PON1 ZKSCAN7 MORF4L1 AP1AR MCFD2 UBE2I GABRA4 FAM66D SFMBT1 MRM3 TRAPPC13 MYNN PRR15L AZI2 HSD17B2 HSPA13 GKN1
KRTAP2-4 MRPS28 HNRNPH1 ILF2 CUL5 EBAG9 CSTA TAF1B PCTP TRIM45 DUSP11 CBLIF CTBS SP100 UBE2K PON3 ALDH1L1 FGF12 SYPL1 MTMR6 CDKN2AIP CDC42EP3 CDY1 ADAM3A FCF1
TBL1XR1 GATM FPGT CDH18 AADAC EMC8 MCM3AP-AS1 MAT2B CXCL12 TP63 DUSP12 TMOD2 MYBPC1 GPR63 MRPL52 KCNJ5 CCL23 CYSLTR1 AP4S1 LAMTOR3 ETV6 SERPINB2 KRR1 GINS4 MRPL13
ABCC8 NR5A2 HPX SUV39H2 MMADHC RIMS2 SYK SMG1 SYCP1 CAAP1 AIMP1 TRA2A SEC22A NUDT11 UMPS CDC40 FRMPD4 SELENOF ITPR1 PRDX3 TCF21 HTR2A BOLA1 ALDH3B2 C8G
CACNG3 MGAT2 ZNF287 SLC35A5 MRPS18C UGT2B15 DSN1 GATB RAN ANXA10 SPRYD7 DSCC1 NPY2R AKR1C4 UBE2D3 PMCHL1 LAMTOR5 UCN CEP15 GPC5 TMA16 ZBTB6 CAMK1G PDS5B TAF1A
THAP10 NGDN ATXN10 ZFP37 SCN2A LRRTM4 ITIH1 EXOSC2 CYP2E1 SOX15 ZNF334 DUS4L ACTR2 CDC42SE1 WASHC3 ACSL4 RAD51B CTLA4 SLC15A2 AZF1 TIPRL COPS4 CGRRF1 GNL3 C1D
KRT35 CACNB2 CSF2RA ZNF410 ATP4B EHF CCK BNIP2 ADH5 HSBP1 HTR2C MIS12 EGR2 ZBTB24 DGKG FAS LAMB4 GEMIN2 CUX2 THAP1 TUSC3 CAPZA1 NRAP QTGAL EAF2
FAM204A ACTL6A RWDD2B COQ6 NGRN ALB RNF115 DPM1 GPN1 TRIM5 NLRP3 CCDC144A POPDC3 TFAM NDUFS1 ZNF623 DPM3 AGFG2 DCAF17 ZFY ADAMDEC1 ZNF675 ATG12 MTAP HIKESHI
DYM
